Organism: Homo sapiens
Source: Enrichr library LINCS L1000 Chem Pert
Set type: genes differentially expressed after treatment with a drug or compound
Resource: https://clue.io/

Up-regulated or higher (26):
AK2, ARHGAP28, BATF, CA12, CACYBP, CBFA2T2, CHRDL1, CLCN7, CLPX, COPZ2, CRK, DLGAP1, DLGAP4, DSG2, EP400, ETF1, ITCH, KCNJ5, LGALS8, MPZL1, NAXD, NOTCH1, RPL39L, VCAM1, ZNF821,
ZNF83

Down-regulated or lower (5):
RAB11B, ITGA2B, ATP6V1E1, AKR1B1, CDC42EP2

Gene list: CPC012 HT29 6H-BRD-K32485462-10.0
